Pirfenidone
Homo sapiens, Enrichr library LINCS L1000 Chem Pert Consensus Sigs

Set type: genes differentially expressed after treatment with a drug or compound
Resource: https://maayanlab.cloud/sigcom-lincs/#/Download

Up-regulated or higher (245):
IDH2, UBE2C, SMYD2, JPT1, OPHN1, FCGBP, VAV3, CHN2, NES, ZNF91, SATB2, SALL1, MUC2, PEG3, PCDH9, TUBB2B, EGR3, GNAI1, PNMA1, TOMM20, SET, PRPF4, OLFM4, SLC22A4, BAALC,
DOK5, CLDN10, ERGIC3, CAPN3, KLF6, EIF5A, PRKCQ, TF, AZIN1, NPY1R, CRABP1, ADD3, TNFSF10, CBR3, CNIH3, RBBP4, HAT1, IFITM1, RNASET2, HOMER1, EIF2S3, SPATS2L, ANXA6, EGR2, SPINK1,
ZNF189, ZNF721, CXCL14, ADAT1, HEPH, PROM1, TUBB2A, CA2, RAB8B, SURF1, ATP5MC2, IVNS1ABP, KIF5C, FOXG1, TMEM38B, CRYAB, MUC5AC, HSD11B2, ABCG2, UCHL1, CRK, MNDA, TNFAIP6, EIF5, GPM6B,
MAFB, APBB2, HSPA14, PTHLH, AKIRIN1, HBD, RCAN1, CTSS, CDC42, ITM2A, PLP1, GFAP, TOR1A, BBOX1, KCNJ16, DIAPH2, FUT8, CYBA, SIRT3, PLN, AQP1, DAXX, MATN2, KYNU, PHLDA1,
TFPI, FAR2, LGALS3, PTPRN2, LPAR1, SCRG1, GGH, OAT, TPK1, TMEM50B, BARD1, PPP2R2B, HPRT1, TYRP1, CHL1, SELENOT, ARHGAP15, CDC20, RNFT2, ADA2, CDKN1B, PPIH, ENOPH1, PLGRKT, HSPA8,
PTN, PADI2, DEFB1, SH3BGR, GOLT1B, KLK6, TSPAN8, ADH5, ACE2, PMP2, PTPRZ1, AOC1, RAD54B, ALDH5A1, EDN3, NPIPB3, ZNF430, RNF167, ZNF274, E2F2, CDH2, MAGT1, TRIM36, HBB, TARBP1,
ZG16, KRT1, BHLHE41, PLAT, F2RL1, OXTR, CCNB1, ARPC5L, DNTT, SLC25A37, CKS2, SPARC, GPM6A, FABP7, TMEM176B, KLF10, SLC75A1, GALNT6, SELENOP, MAPT, PDZK1IP1, GAP43, HNRNPF, LIPT1, DPEP1,
LYPD1, CPVL, PIPOX, ERP44, GPRC5B, PELI2, MARCKS, YWHAZ, PLPBP, PUF60, CX3CR1, PDZK1, GOLGA7, ASH2L, ANO10, GMPS, VRK1, PFKP, SLC15A2, SLC35A5, DNAJC22, ANPEP, CGRRF1, CXCL12, IL10RB,
GTF3A, KLHL27, CHEK2, DIRAS3, GATM, NSG1, GINS2, TPBG, RELN, ZNF706, PDGFD, BAD, ID4, AK4, ASPA, AREG, PLEKHB1, F2R, SLC26A3, TUBA1A, SLC16A4, IARS2, DAZAP2, IGFBP2, CD200,
SKAP2, TSPAN5, MOBP, ASCL1, ZSCAN18, PRR7, S100B, LBH, CSPG5, TLR4, CCK, ATRAID, COG7, LRRC17, IFI6, NUP37, ZNF652, PAN2, MAP2K6, SERPINA1

Down-regulated or lower (248):
SCGB1A1, CST6, PRAME, MAGEA3, BGN, GADD45A, FADS2, OSR2, KCNK3, DDAH1, ARAP1, PERP, FBLN1, PMM2, DHCR24, SPIB, USP18, LRRC32, GDF15, KRT13, NUPR1, RUFY1, NVL, PHACTR2, NADK,
TACC2, TKTL1, SQSTM1, SIK1, APMAP, MMP2, FTH1, CRISP3, LIMCH1, CTSZ, TRPM4, AHCYL1, CSF2RB, CD19, TPSAB1, RBCK1, OS9, TIMP1, PNKP, ABHD4, USP48, MYOF, BTBD3, CXADR, QPCT,
G6PD, MAP3K5, TRIB3, RABEP2, NFATC3, NXN, CD55, ABCC4, EFEMP1, SERPING1, CYP1B1, ASPH, PMP22, TNFSF4, TSPAN4, SNAP25, IRS1, FADS3, MT1M, ARHGAP29, RFTN1, GATA2, MMP11, ABCC1, GPNMB,
RHOB, KRT17, CLC, INPP5A, SCD, MAGEA4, ACSL1, CXCL13, PAX5, GPRC5A, NAXD, SERPINB7, RGS13, TPSB2, PPFIA1, PXN, SERPINB2, F5, PXDN, TDRD12, SLPI, DOCK9, MEST, DRAM1, C1S,
MLPH, MET, FKBP11, PTPRM, PLXNB2, VPREB3, TFAP2A, MAOA, MX1, NOP2, ELN, MFAP2, CRISPLD2, STXBP6, PON3, CTSK, ACACA, TYMP, SERPIND1, TCL1A, PLXND1, NRIP1, CNN3, CRTAC1, ALDH1A3,
CXCL10, PROCR, PPARG, GBE1, SPP1, TGFB1, VTCN1, DSE, EPB41L4B, RALGAPA1, INSM1, MARCO, CTH, ASL, ADIPOR2, RAB25, DYNLT1, RUNX3, HK2, COLEC12, ALDH3A2, CHGB, TMEM45A, MAGEA6, PAFAH1B1,
NELL2, CCDC86, MAP7, HDLBP, HSPG2, TWF1, MYO6, SPOCK1, CYFIP2, C4BPA, NNMT, CDKN2A, YTHDC2, CCN1, NPC1, ADH1B, NUDT9, ENAH, MGLL, INA, CCL19, SFTPD, BASP1, COL15A1, TMEM123,
SLC39A14, CXCL9, SRD5A1, COQ8A, C1RL, AXL, NT5E, NUSAP1, SFTPB, FNDC3A, CIAO3, ATP2A3, SLC25A14, PLXNC1, LSS, TGM2, FASN, MTCL1, LAP3, C3, WASHC4, INHBA, LRRC15, PGRMC2, AEBP1,
PLEKHM1, PLA2G1B, ARNT2, PAPSS2, PFKM, EXT1, PDE10A, TSC2, IRS2, COMP, ARG2, MOCOS, SCEL, MS4A1, LGR5, MMP7, CD9, SOCS1, LMO3, NBL1, LDOC1, SORBS2, BTG3, DEPP1, UNC13B,
AGR2, DNAJA3, PLS3, S100A2, MEIS2, DHRS2, CHAC1, DCLK1, SLIT2, SLTM, C1R, CACNA2D2, EMP1, FUT1, CD40, EDRF1, PPL, STAP1, ASPN, GRIA2, TXNRD1, CD44, ACSL3
